Silenced gene: TMEM254
Species: Homo sapiens
Database: CM4AI KOLF21J CRISPRi Gene Perturbation Atlas, Harmonizome

Up-regulated genes (198):
LRRC70, MAGIX, CLEC2B, FAM3D, LRG1, THSD8, FGR, JAML, SINHCAF, PAGE4, FAM184A, SP7, KRT80, GATA4, GATA5, NISCH, CLIC5, SLC12A9, IDI2, RUFY4, SLC22A5, NMBR, CKM, TNFRSF13B, CYP26C1,
PTPN20, KLHL18, FNDC9, CCNI2, ENTHD1, GDPD3, CSNK2A2IP, NLRP6, DYNLT5, STRC, TEX29, C13orf46, USP24, ADRB2, EDN2, ACKR5, SPMIP9, TMEM121, TMCO2, KCND3, CYTH4, BSX, CD68, NUTM2B, RNF39,
TMEM215, KLHDC8A, DUSP29, GOLGA8M, WNT4, ENTPD3, SLITRK1, RLN1, ESRRG, TMPRSS12, TRPV5, PLA1A, ZFR, CSTF3, CYP2A6, OR2AJ1, LETM2, TBXAS1, ALDH3B2, C6orf163, PTPN22, MS4A4E, TMPRSS13, HSPB9, LHFPL7,
NAPSA, ZNF575, VWA7, CACNA2D4, SNRPD2, MC5R, RLN3, TEX53, N4BP1, STAU2, ESPNL, CDK5R2, SEMA4C, TREML2, VAV1, CFH, DCT, ELOVL1, CCAR2, SPINK13, SPDYE11, RASAL3, SPDYE9, RNF133, SERPINB5,
RHBDD1, FIP1L1, AKAP1, ZMYND12, MYH2, CFAP74, HUS1B, PERM1, PLVAP, ADAM7, CDCP2, FBXO47, LCN10, PLA2G4E, CHRDL2, TMEM89, SEC14L4, RETNLB, MPL, GIMAP7, TBC1D28, TREX2, GPD1, PTGS2, TMEM218,
OR2A5, CHCHD3, CPLANE2, CAGE1, APOO, TRPM2, CXCR5, NPIPA9, TMPRSS4, GMNC, ZBTB8A, NOPCHAP1, CYREN, SLC10A6, DIO3, ZNF835, LARP7, VAX2, NELL1, SPAG8, SRPK1, RAB41, KLK6, GRM6, CLDN14,
KLK5, SPATC1, GATA3, ADIPOR1, CORO1A, TPH1, PSMA8, HAS1, AP2A1, GPR151, NACA2, NAA11, ADH1B, GIMAP4, SCLY, NTRK2, HBZ, CLDN16, OR10A6, CPA4, TOR1A, SPAG7, KPNA1, DOK7, KDM4A,
KLK3, LRRC8E, TXLNB, GPR75, FRG2C, SPATA31H1, PRR15L, CXCR6, PAPSS2, DBF4B, TPPP3, ACKR2, PCDHA3, EDDM13, PNMA6F, TRPC5OS, GADL1, TUBB8, C22orf42, GALNT9, BTN2A2, FGF21, SHKBP1
